BRD-A05565054_(2-ethylpiperidin-1-yl)(4-(hydroxydiphenylmethyl)-1H-1,2,3-triazol-1-yl)methanone_A549_6.0_h_10.0_um
Homo sapiens, Harmonizome dataset LINCS L1000 CMAP Signatures of Differentially Expressed Genes for Small Molecules

Set type: small molecule perturbation
Association: gene-small molecule associations by differential expression of gene following small molecule perturbation
Measurement: gene expression by L1000 assay

Increased expression (62):
CD9, CHAC1, TRIB3, IGHM, IGL, DHRS3, TPD52, DPYSL3, SLC12A2, NFIB, PCK2, HERPUD1, SLC7A11, NFATC3, RGCC, PSAT1, DEPTOR, ASNS, ACSL3, AUTS2, H1-0, FDFT1, DEPP1, APOD, SARS1,
NEBL, DHCR24, VEGFA, CEMIP, SCD, XBP1, SQLE, 1060P11.3, SCGB2A2, EPAS1, SLC38A1, DDIT3, ATF4, HK2, CDC42EP3, TFAP2A, SC5D, SFTPA2, INSIG1, CEACAM5, MAFF, SFTPB, TSC22D3, SAT1, ENO1,
MSMO1, ASS1, AZGP1, LRIG1, CYP4B1, TRIM2, YBX3, NEDD9, DDIT4, DHCR7, FADS1, SLCO4A1

Decreased expression (13):
PLK1, H3-3B, PRKCA, ENPP1, ID2, TNFSF10, MARCKS, DHRS7, PPP2R3C, FOS, DHRS2, IL6R, FASTKD5
